# EGFR CPC005 A375 24H:BRD-K49294207-300-01-2:10

Organism: Homo sapiens
Source: KEA3, L1000FWD kinase drug targets library
Content: genes that change under drugs that target the kinase (L1000)

Genes (398):
ABLIM1, ACACA, ACAT2, ACP3, ACSL3, ADAM28, ADGRG1, AHNAK2, AKT3, ALAS2, ALCAM, ALDOC, ANOS1, ANPEP, AOX1, APOBEC3G, APOD, AQP3, ARHGDIB, ASNS, ATMIN, ATP2B4, ATP6V0D1, ATP6V1A, AUTS2,
AVPI1, BBOX1, BEX3, BEX4, BGN, BIN1, BLNK, BPGM, BTBD3, BZW2, CA1, CA2, CADM1, CAST, CAV1, CAVIN3, CCL20, CCN3, CCN5, CCND2, CCNG2, CCR7, CD40, CD46, CD47,
CD58, CDC25B, CDC42EP4, CDC45, CDKN1A, CEACAM5, CEBPB, CENPU, CHI3L1, CLGN, CLN5, COL10A1, COL18A1, COL2A1, COL9A2, CORO1A, CPM, CRABP2, CSTB, CTBP2, CTSB, CTSK, CXCL2, CXCL8, CYB5A,
CYCS, CYP51A1, CYTL1, DBI, DDC, DHCR24, DHCR7, DIRAS3, DKK1, DKK3, DLX2, DONSON, DPP4, DPYD, DPYSL2, DST, DTL, DUSP4, DUSP5, E2F2, EBP, EFEMP1, EFNA1, EFNB2, EIF1B,
ELANE, ELOVL4, ELOVL5, ELOVL6, ENO2, ENPP2, ESD, ETV5, EZH2, FABP3, FADS1, FADS2, FAM13A, FASN, FDFT1, FDPS, FEZ1, FGF13, FGFR3, FKBP11, FMO3, FN1, FOXF1, FOXG1, FST,
FTH1, G3BP1, GAD1, GAS1, GDF15, GLIPR1, GLRX, GLS, GNPDA1, GPM6B, GPN3, GPNMB, GPR171, GPR183, GREB1, GSDMB, GSE1, GSPT2, GULP1, GZMA, H4C3, HACD1, HAPLN1, HAT1, HBD,
HBP1, HERC6, HERPUD1, HES1, HLA-DPB1, HLA-DQA1, HLA-DRA, HMGA2, HMGCR, HMGCS1, HMOX1, HNRNPC, HOXC6, HSD17B7, HSPA6, HTATIP2, ICAM1, IDH1, IDI1, IDO1, IFI27, IFIH1, IFIT1, IGF1R, IGFBP3,
IGFBP5, IGFBP6, IGFBP7, IGHA1, IGHD, IGHM, IGL, IL13RA1, IL2RG, IL6, INSIG1, ISG15, ITGB1BP1, ITGB7, ITGBL1, ITM2C, JCHAIN, KDM3A, KIAA0232, KIZ, KLRB1, KRT15, KRT7, KYNU, LAMP2,
LAPTM5, LDLR, LDOC1, LEF1, LGALS8, LIMA1, LIPA, LIPG, LPIN1, LRIF1, LRP4, LRP8, LSS, MAB21L1, MAOA, MAP1LC3B, MATN2, MCM5, MCM6, ME1, MFHAS1, MGP, MGST3, MIR22HG, MKNK2,
MME, MMP1, MMP2, MRC2, MSH2, MSMO1, MTERF3, MYH10, MYO1B, MYO6, N4BP2L2, NAV2, NCALD, NDRG2, NEAT1, NEFH, NEU1, NFKBIA, NIBAN1, NLRP2, NOP56, NOSIP, NPC1, NQO1, NRIP1,
NRP1, NSDHL, NT5DC2, NT5E, NTRK2, NUPR1, NUSAP1, OAS1, OAT, PAIP1, PAM, PANK3, PCLAF, PCNA, PCSK6, PDE10A, PDGFRA, PDGFRL, PDLIM4, PEG10, PERP, PHB1, PHLDA1, PHLDA2, PI3,
PIR, PLAAT3, PMEPA1, PNO1, PNPLA3, POLR2I, POP5, POPDC3, POU2AF1, PPL, PRKX, PRUNE2, PSAP, PSMD12, PTGES, PUDP, PYGB, RAB32, RAB4A, RANBP1, RAP2A, RAPGEF2, RBM34, RCAN1, RDH11,
REG1A, RFC2, RGS5, RNF38, RNH1, RPL37A, RPL38, RPS4Y1, RPS6KA1, RRAGC, RRAGD, RRAS, RUFY3, S100A10, SC5D, SCARB1, SCD, SDCBP, SEC24B, SEC62, SELENOP, SEMA5A, SEPTIN4, SERPINE2, SERPING1,
SFRP1, SFXN3, SGK1, SKAP2, SLC16A3, SLC16A6, SLC16A7, SLC24A3, SLC2A6, SLC30A1, SLC35G2, SLC39A8, SLC4A1, SLC5A3, SLC6A15, SLC7A11, SMPDL3A, SNAP25, SNX10, SOX9, SPON2, SPP1, SQLE, SQOR, SQSTM1,
SREBF2, SRSF6, ST3GAL5, STEAP1, STMN1, STOM, SVIL, TACC2, TBC1D8, TCF4, TCF7L2, TCP1, TENT5C, TFAP2A, TFPI, TGFB1, TGFBI, TGFBR2, TGIF1, TGM2, TIMP3, TKT, TM4SF1, TM7SF2, TMEM158,
TMSB15A, TNFAIP3, TOB2, TOP2A, TRD, TRIM2, TSPAN13, TUBB2A, TUBB6, TUSC3, TXNDC9, TYMS, UCP2, USP7, USP9X, VAMP8, VAT1, VOPP1, VRK2, WIF1, XIST, ZCCHC2, ZDHHC7
